tetrandrine
Homo sapiens, DSigDB

Evidence: expression signature from Connectivity Map microarrays

Down in HL60 cells (1):
- SSX1 (SSX family member 1)

Up in HL60 cells (2):
- EGR1 (early growth response 1)
- SQLE (squalene epoxidase)

Up in MCF7 cells (26):
- BHLHE40 (basic helix-loop-helix family member e40)
- CCNG2 (cyclin G2)
- CYP51A1 (cytochrome P450 family 51 subfamily A member 1)
- DDIT4 (DNA damage inducible transcript 4)
- DUSP4 (dual specificity phosphatase 4)
- EGR3 (early growth response 3)
- GDF15 (growth differentiation factor 15)
- HMGCR (3-hydroxy-3-methylglutaryl-CoA reductase)
- HMGCS1 (3-hydroxy-3-methylglutaryl-CoA synthase 1)
- HSD17B7 (hydroxysteroid 17-beta dehydrogenase 7)
- IDI1 (isopentenyl-diphosphate delta isomerase 1)
- INSIG1 (insulin induced gene 1)
- IRF9 (interferon regulatory factor 9)
- KLHL24 (kelch like family member 24)
- LDLR (low density lipoprotein receptor)
- LPIN1 (lipin 1)
- LRRD1 (leucine rich repeats and death domain containing 1)
- MAFF (MAF bZIP transcription factor F)
- MSMO1 (methylsterol monooxygenase 1)
- MT1F (metallothionein 1F)
- MT1H (metallothionein 1H)
- MT1HL1 (metallothionein 1H like 1)
- MT1X (metallothionein 1X)
- MVD (mevalonate diphosphate decarboxylase)
- SCD (stearoyl-CoA desaturase)
- SQLE (squalene epoxidase)

Down in PC3 cells (1):
- APP (amyloid beta precursor protein)

Up in PC3 cells (20):
LPIN1, LDLR, GEM, LRRD1, INSIG1, FDFT1, CYP51A1, MSMO1, BHLHE40, NPC1, MT1M, RAD23B, IDI1, HMGCR, DDIT4, FGFBP1, HMGCS1, HIRA, SQLE, CCNG2
